# 18β-Glycyrrhetinic acid_NCI-H661

Organism: Homo sapiens
Source: Harmonizome dataset Tahoe Therapeutics Tahoe 100M Perturbation Atlas
Set type: drug perturbation
Association: gene-drug perturbation associations by differential expression of gene following drug perturbation
Measurement: gene expression by RNA-seq

18β-Glycyrrhetinic acid perturbation in NCI-H661 cell line (Tahoe Therapeutics)

Increased expression (100):
CDH6, VIM, RPS6, TMSB10, COL11A1, RPS16, RPS12, MDK, LRRC4C, GAPDH, CDH10, RPL23, RPS8, PCDH9, RPL37, UACA, RPL35A, RPL12, TPT1, B2M, DST, RPL9, RPS19, GARS1, ENO1,
PGK1, RPL11, BPTF, HCN1, RPLP0, HS3ST5, SNX6, SCD, CALR, PPDPF, FTL, HSP90B1, CTNNA2, APOE, MT2A, RACK1, LDHA, RPL31, IRF2BP2, RPL28, CDH19, NSUN6, NFE2L2, CNRIP1, RPLP1,
RPL37A, NACA, AKAP12, FST, TTC3, RPS27, GNAS, DDIT3, ISG15, FAM177A1, RPS24, RPL30, IGF2, MACF1, RPL7, SRRM2, RPS17, AKAP9, DDIT4, EIF5B, RPS3, PSMA7, EIF1, HERC4, P4HA1,
RPL7A, BNIP3, RPS14, ATF4, RPL18, NBEAL1, WSB1, SOX5, CSNK1A1, EZR, RPL5, RPL26, ID1, ZFP36L1, SAMD11, SARS1, SORBS2, KPNB1, PPP3CA, RSF1, DDAH1, HSPB1, RPL19, DUSP6, RPS4X

Decreased expression (100):
- HSP90AB1 (heat shock protein 90 alpha family class B member 1)
- FNDC3B (fibronectin type III domain containing 3B)
- ITGAV (integrin subunit alpha V)
- NPM1 (nucleophosmin 1)
- ADGRL2 (adhesion G protein-coupled receptor L2)
- NRG1 (neuregulin 1)
- TENM3 (teneurin transmembrane protein 3)
- EMP1 (epithelial membrane protein 1)
- TSC22D2 (TSC22 domain family member 2)
- THBS1 (thrombospondin 1)
- STRN3 (striatin 3)
- HNRNPA2B1 (heterogeneous nuclear ribonucleoprotein A2/B1)
- APP (amyloid beta precursor protein)
- ADAM9 (ADAM metallopeptidase domain 9)
- ZNF292 (zinc finger protein 292)
- NFKBIA (NFKB inhibitor alpha)
- ROBO1 (roundabout guidance receptor 1)
- COL1A2 (collagen type I alpha 2 chain)
- ZFAND3 (zinc finger AN1-type containing 3)
- TPX2 (TPX2 microtubule nucleation factor)
- HMGB2 (high mobility group box 2)
- UBR5 (ubiquitin protein ligase E3 component n-recognin 5)
- RBMS3 (RNA binding motif single stranded interacting protein 3)
- DNAJC5 (DnaJ heat shock protein family (Hsp40) member C5)
- AHNAK (AHNAK nucleoprotein)
- COL5A2 (collagen type V alpha 2 chain)
- EZH2 (enhancer of zeste 2 polycomb repressive complex 2 subunit)
- CCT5 (chaperonin containing TCP1 subunit 5)
- HDAC9 (histone deacetylase 9)
- NTM (neurotrimin)
- TMSB4X (thymosin beta 4 X-linked)
- ANKRD33B (ankyrin repeat domain 33B)
- MARCHF6 (membrane associated ring-CH-type finger 6)
- TEX11 (testis expressed 11)
- YWHAE (tyrosine 3-monooxygenase/tryptophan 5-monooxygenase activation protein epsilon)
- CTNNA3 (catenin alpha 3)
- EPB41L2 (erythrocyte membrane protein band 4.1 like 2)
- RHEB (Ras homolog, mTORC1 binding)
- IMMP2L (inner mitochondrial membrane peptidase subunit 2)
- CSE1L (chromosome segregation 1 like)
- PUM1 (pumilio RNA binding family member 1)
- RBM39 (RNA binding motif protein 39)
- SAMD4A (sterile alpha motif domain containing 4A)
- PICALM (phosphatidylinositol binding clathrin assembly protein)
- ITGB1 (integrin subunit beta 1)
- MNAT1 (MNAT1 component of CDK activating kinase)
- SET (SET nuclear proto-oncogene)
- DENND4C (DENN domain containing 4C)
- BAZ1A (bromodomain adjacent to zinc finger domain 1A)
- ACTN4 (actinin alpha 4)
- RAB1A (RAB1A, member RAS oncogene family)
- UTRN (utrophin)
- TOP2A (DNA topoisomerase II alpha)
- IQGAP1 (IQ motif containing GTPase activating protein 1)
- RBM33 (RNA binding motif protein 33)
- ADGRG6 (adhesion G protein-coupled receptor G6)
- HNRNPM (heterogeneous nuclear ribonucleoprotein M)
- PSMD11 (proteasome 26S subunit, non-ATPase 11)
- TAF1D (TATA-box binding protein associated factor, RNA polymerase I subunit D)
- KMT2E (lysine methyltransferase 2E (inactive))
- PPP4R1 (protein phosphatase 4 regulatory subunit 1)
- DYRK1A (dual specificity tyrosine phosphorylation regulated kinase 1A)
- UBE2G1 (ubiquitin conjugating enzyme E2 G1)
- PTK2 (protein tyrosine kinase 2)
- SPAG9 (sperm associated antigen 9)
- MED13L (mediator complex subunit 13L)
- ECT2 (epithelial cell transforming 2)
- DIDO1 (death inducer-obliterator 1)
- ILF3 (interleukin enhancer binding factor 3)
- HNRNPU (heterogeneous nuclear ribonucleoprotein U)
- CLSPN (claspin)
- YAP1 (Yes1 associated transcriptional regulator)
- KDM5B (lysine demethylase 5B)
- WAC (WW domain containing adaptor with coiled-coil)
- CANX (calnexin)
- ZC3H15 (zinc finger CCCH-type containing 15)
- ZMYM2 (zinc finger MYM-type containing 2)
- FXR1 (FMR1 autosomal homolog 1)
- EIF4A1 (eukaryotic translation initiation factor 4A1)
- NONO (non-POU domain containing octamer binding)
- PUM2 (pumilio RNA binding family member 2)
- COLGALT2 (collagen beta(1-O)galactosyltransferase 2)
- HP1BP3 (heterochromatin protein 1 binding protein 3)
- SRPK2 (SRSF protein kinase 2)
- HNRNPDL (heterogeneous nuclear ribonucleoprotein D like)
- CENPE (centromere protein E)
- NCAPG2 (non-SMC condensin II complex subunit G2)
- VAPA (VAMP associated protein A)
- OGA (O-GlcNAcase)
- HNRNPL (heterogeneous nuclear ribonucleoprotein L)
- LRRFIP2 (LRR binding FLII interacting protein 2)
- ZNF207 (zinc finger protein 207)
- SHROOM3 (shroom family member 3)
- ROCK2 (Rho associated coiled-coil containing protein kinase 2)
- CHD1 (chromodomain helicase DNA binding protein 1)
- UBC (ubiquitin C)
- MATR3 (matrin 3)
- ATAD2 (ATPase family AAA domain containing 2)
- SFRP4 (secreted frizzled related protein 4)
- GPCPD1 (glycerophosphocholine phosphodiesterase 1)
